Organism: Homo sapiens
Source: DSigDB
Evidence: expression signature from Connectivity Map microarrays

Up in PC3 cells (1):
- ATM (ATM serine/threonine kinase)

Compound: pindolol
